Gene set: CPC006 WSUDLCL2 6H-BRD-K56343971-10.0
Species: Homo sapiens
Database: Enrichr library LINCS L1000 Chem Pert
Set type: genes differentially expressed after treatment with a drug or compound
Resource: https://clue.io/

Up-regulated or higher (93):
ETF1 ERLIN1 ARHGEF3 DSC2 STX1A BCL11A DYNC2LI1 PRPH AGXT C2CD5 CYP2E1 TNFAIP8 MLEC DYNC1LI2 NR0B1 NR0B2 DNTTIP2 NARS1 ZNF512B CLU CD7 TM4SF1 CDH3 SMC3 KHDRBS1
BCAR3 TRAPPC3 SCYL3 SASH3 CHAC1 AGER MARS1 NUCB2 AAK1 EPHX2 ASRGL1 STK38 CCND2 CAPN10 HDC PPP2R5D ZNF324 C5 JMJD7 ALDH18A1 ZNF195 PTGES CHML CRY2 MTCL1
BBIP1 DNMT1 AMIGO2 TGFB2 CDK16 CHD5 AKAP13 WASHC3 BCAP29 GRID2 CA14 FBXO9 GPI ASCL1 IFT122 XK ARHGEF12 HHLA1 DST MVB12B TUBB6 RBM15B ARFRP1 BCL6 JUN
CAST NPAS1 CEP76 HNRNPA3 DCAF10 HUS1 IFT81 SYNRG ZNF10 TRIM13 ARHGAP25 NPHS2 CDHR1 IPO9 OGT DDR2 EIF4B IER3

Down-regulated or lower (67):
ZSWIM1, ASXL2, B4GALT4, ATP2B4, ASMT, HDAC6, ZSCAN5A, DSG2, HOXA11, FN1, BPESC1, EBAG9, CDK10, EFCAB14, PIK3C3, ZWILCH, NRF1, ITGB3, HEMK1, IGHM, HSPH1, MACF1, AHNAK, RASSF2, ZNF821,
ZNF862, CSGALNACT2, SPEN, MELK, KAZALD1, ALAS1, CA12, ABHD2, CA4, PLEKHH3, PDHX, AKR1C1, GABPB1, GPR22, DICER1, WWOX, CORO1A, CENPS, CENPC, DVL2, HFE, CASP6, EML3, BUB1, CDC40,
ENDOU, DUSP10, HDGFL3, DNASE1L1, ARHGAP28, CD86, GAPDH, RAB11FIP2, BSPRY, ZNF586, ATXN7L1, ADRA1A, LTBP4, ATP5F1D, NAXD, ZSCAN18, CTTN
